KIF26A
Homo sapiens, CM4AI KOLF21J CRISPRi Gene Perturbation Atlas, Harmonizome

Up-regulated genes (323):
HEATR9, ASB18, NFAM1, PYCR1, FKBP5, USP27X, CNDP1, WDR64, CDK5R2, TPBGL, SLC43A3, ZSCAN30, ARHGAP15, RPE, IMPG2, IFT27, ZNF324, TMPRSS11F, F2RL2, MAMDC4, FANCL, STING1, C1RL, AEN, H3-3B,
ITIH2, GNAQ, NFE2, CDX2, RBP4, ZNF556, EFNA4, TGM2, VSTM2A, ACOT1, FBXO39, GPSM2, CALML6, CARD18, ALDH1B1, TBX6, CSTA, CPNE6, OGFOD1, ARHGDIB, GID4, ANKRD65, TCAP, SIRT1, ZC3H12D,
GNG8, C1orf87, CATSPERD, SLC18A1, TTLL8, CTXND1, TMEM209, ZBTB44, DNAJC14, IL1B, TSNAXIP1, FEM1C, GATA3, TTC8, IDI2, EVPLL, FOSB, FLNC, ZNF746, TIMM17A, GSTT2B, FEZF1, NMUR1, KLK14, OXT,
ACOT9, DRC1, GRIN1, ZNF213, BRINP1, PHF24, TMEM132D, TRIM33, CCDC134, ANP32B, RIMBP2, CITED1, ZNF98, PTPN22, CXorf58, POU4F2, UFSP1, REPIN1, MLF1, ADAM20, TNN, GRIN3B, CYP21A2, BAAT, CCDC172,
CCR10, AMH, DNAH6, ARHGEF37, IFT52, SLC17A7, OTOA, NELL1, POTED, ARIH1, SPACA5, TSKS, PCDHGB5, OLAH, PAG1, PIK3R2, ZNF165, SLC15A5, KLHL6, H1-6, TXNDC16, PLA2G1B, TMEM184A, NDRG1, ZNF705D,
BAG1, PRSS22, HLA-DOB, PXT1, HPCAL4, RUNX3, PPEF1, CABP4, SMN1, MUC5B, SIRPB1, RBM20, MED13, LPO, IZUMO3, MBOAT4, C12orf42, TEX12, BHLHA15, SLC5A3, AIFM3, FLI1, PPP1R27, TNFSF18, NPTN,
CRYZL2P-SEC16B, PI16, SLC46A2, CASS4, RDH16, NCAPG, KIF16B, TNR, GATD3, GNG3, EDAR, ZWINT, NKX2-5, RXRG, ZNF440, TMEM150B, ARPIN, HLA-DMB, UBE2D2, PRMT5, CCDC39, NPIPB8, NOBOX, HK2, RAD21L1,
C1orf105, IHO1, CATSPER1, THNSL2, PDCD1LG2, CYP2C8, TMEM71, OXCT2, CLCN2, ARSI, GNAT2, ADAR, TRPV1, PANO1, SLC4A1, OPRK1, OR2A14, SLAMF1, NCMAP, CAPNS2, PCDHGB3, C3orf85, TUG1, SMYD5, ABHD1,
H3C13, SIGLEC11, PLA2G4E, TEX10, RBM46, RNF149, PLCZ1, CDC42EP3, MAB21L3, FCER1G, PRSS55, PEAR1, CRYGN, NAXD, SPACA1, HSPB6, SLC37A3, ABHD14A, CD4, SMCO1, CCDC191, GGTA1, DNAH2, FIMP1, TSLP,
TMEM40, OR52N2, CLEC1A, RGPD5, ZNF12, WFDC6, OR52P1, C1QL3, GYG2, HOMER1, ABRA, MMAB, ALDH1A1, CATSPERH, AKR7L, PSMC5, PRR15, ABCA13, CEMP1, ARL5C, PRTN3, BTBD16, LOC102724877, GOLGA6C, MT1M,
OLIG3, NPPC, GNRH1, CPLANE2, LOC122526780, GBP2, AKR1C2, APBB1, BOLL, CTBP2, YIPF7, PPIL3, KCNK13, VWA7, ZIC3, TOMM20L, ACAD10, HMBS, HINFP, GBX1, ROM1, IBTK, CXCL14, NUPR1, HEY1,
SERINC1, SLC6A3, DPRX, RUMY3, TCF21, LCN2, ASCL3, MED30, ERVV-1, CARD6, CCDC92, STAP1, FAM177B, CCN3, HELB, HAPLN1, NAGPA, ZW10, TMEM45B, INCA1, NKX6-2, PDE1B, LTF, CLEC14A, HNF4A,
STYXL2, GJB5, TMPRSS4, C3orf80, VN1R1, MAPK12, LTC4S, SLC51B, SHISA8, TOX2, NFATC3, MRC1, OGT, MTERF1, TBX20, CD52, LGALS7B, PGR, FAM209A, SMIM41, NLRP7, KMO, CHRNB3
